# autistic disorder DOID-12849 human GSE6575 sample 1045

Organism: Homo sapiens
Source: Enrichr library Disease Perturbations from GEO
Set type: genes differentially expressed in disease samples or models against controls
Resource: http://www.ncbi.nlm.nih.gov/geo/

Up-regulated or higher (320):
ACCS, ADAM1A, ADGRG1, ADRB2, AGL, AIRIM, AKR1C3, ALDH1A1, ALOX12, ANKRD20A9P, ANKRD22, ANXA5, APOBEC3A, APOBEC3G, ASGR2, ATP6V1E2, ATP8B4, B3GNT2, BCLAF3, BORA, BORCS7, C12orf75, C1QA, C1QC, C3AR1,
C4BPA, C5orf34, CA2, CAVIN2, CCDC126, CCL4, CCL5, CD160, CD177, CD1D, CD226, CD38, CD69, CD8A, CDC42EP2, CDK5R1, CDKN3, CHAC2, CHST2, CIPC, CLEC4D, CLIC3, CMC1, COG7, COPG1,
CPOX, CRISP2, CST7, CTSLP8, CTSW, CX3CR1, CXCL10, CXCL8, CYBRD1, CYFIP1, DCTD, DDIT4, DKFZP667F0711, DMXL1, DNLZ, DSC1, DUSP2, EFCAB7, EIF3C, EIF4E3, ENO1-AS1, ENPP4, EOMES, EPB41L3, EXT2,
F13A1, F2RL1, FAM217B, FBLN5, FBXO6, FCGR1BP, FCGR1CP, FCN1, FGFBP2, FHIT, FLI1, FOS, FPR2, GALNT12, GANAB, GBP3, GBP5, GCLM, GGH, GIMAP6, GLUD1, GNLY, GNPDA2, GORAB, GP1BA,
GSPT2, GZMB, GZMH, GZMM, HBZ, HCG26, HEBP1, HERC2P9, HLA-DRB4, HNRNPA1L2, HPSE, HSP90AB1, HTATSF1P2, IFNG, IGFBP7, IGHA1, IGHA2, IGHG2, IGHV3-23, IGHV4-31, IGKV1OR2-108, IGKV3-20, IL12RB2, IL15, IL18R1,
IL18RAP, IL2RB, IL32, ITGB2, KANSL1, KANSL1-AS1, KIR2DL2, KIR2DL5A, KIR2DS1, KIR2DS2, KIR2DS5, KIR3DL1, KIR3DL3, KIR3DS1, KLF10, KLRC1, KLRD1, KLRF1, KLRG1, KLRK1, LACTB2, LAMA5-AS1, LAP3, LEO1, LGR6,
LIG1, LILRA3, LINC00339, LOC100127972, LOC100129103, LOC100129463, LOC100133862, LOC100134822, LOC100190986, LOC100287081, LOC100287515, LOC100505656, LOC100506162, LOC100506922, LOC100507039, LOC100507153, LOC100510224, LOC100510649, LOC100510692, LOC389834, LOC652493, LRBA, LRRC37A2, LRRC57, LYZ,
MAFF, MAN1A1, MAP4K3, MATK, MCM3, MGC40069, MINPP1, MIR181A2HG, MRPL13, MTMR11, MYL9, MYOM2, NCALD, NCAPD3, NCR3, NDC80, NDRG3, NIPSNAP3A, NKG7, NMT2, NPCDR1, NPTN-IT1, NRGN, NUDT19, OAS2,
PAM, PARN, PATL2, PDGFD, PDHX, PEX6, PFDN4, PFN2, PGM1, PHYH, PI3, PIBF1, PIP4P2, PLA2G4A, PLAGL1, PLEKHG1, PLIN4, PLS3, PPA1, PPIL4, PPIP5K2, PPT1, PRF1, PRMT6, PROK2,
PRSS23, PSPH, PTGDR, PTGS2, PWAR5, PYHIN1, PYY2, QPCT, RAB33B, RAB39B, RETN, RGPD5, RLN2, RMI2, RNF182, RRM2, S1PR5, SBK1, SCOC, SDHAF3, SEC23B, SELP, SERPING1, SFR1, SGMS1,
SH2B3, SH2D1B, SH2D2A, SLAMF7, SLC15A2, SLC25A43, SLFN11, SNHG17, SNX16, SPAG1, SPHAR, SPIN2B, SPIN4, SPON2, SRFBP1, STARD4, STAT4, STK26, STK39, SUPT3H, SWI5, SYTL2, TBX21, TCEAL4, TFEC,
TGFBI, TGFBR3, THAP1, THBD, TIGD1, TJP2, TKTL1, TMED2, TMEM14A, TMEM170B, TMEM176A, TMEM176B, TMEM200B, TMEM268, TMEM71, TMX1, TPST2, TRIM73, TRRAP, TSPAN2, TSPOAP1-AS1, TUBB1, TWNK, TXK, TYMS,
UAP1, VIM, VMP1, VNN1, WARS1, WDR3, WDR70, WDSUB1, XCL1, XCL2, YES1, YTHDF3, ZBTB16, ZKSCAN4, ZNF514, ZNF566, ZNF644, ZNF818P, ZW10, ZWINT

Down-regulated or lower (280):
CRIPAK C4A IDO1 IRAK1BP1 GEMIN6 IGLV4-3 MIX23 NME4 LOC100132356 HTRA4 KRTAP5-8 HAGH CASP5 CCL23 ZNF713 HBD TBC1D10A SMPD3 MXI1 SNAI3 PCED1B-AS1 IFIT3 DNAJC28 FECH NUBPL
ZCCHC2 TMEM86B FOLR3 IFIT2 MMP17 C19orf33 ROGDI AMFR CTNNAL1 ARGLU1 KLC3 LOC286087 HK2 ORM2 SLC29A1 GYPA MCOLN1 HAT1 CFAP45 LGI2 MVD IL7 CDC42 FLVCR1-DT FRG1BP
MRPS21 CA1 SLC16A14 NKX3-1 XK RAD51AP1 FUT2BP OVOS2P MEFV CBX3 ZFAS1 HSPA6 LOC647070 CLC SLX4IP SLC37A2 GTF2B CD24 GP9 LAIR2 BBOF1 APOBEC3B RFNG ISG15 CETN3
THAP7 LOC403323 EGF EXO1 PRXL2C ZMAT2 NBPF20 RAB2B GXYLT1 HBQ1 PLD6 PRSS33 AASDH CYTOR NMNAT3 RPL36A PAPSS1 RASEF CFAP95 NFE4 ADAM8 ALOX15 HEMGN SCARNA2 NT5C3A
NUDT2 PPWD1 CENPK LIAS NQO2 GYPB UTS2 SOS1 RASA4CP GPR171 C12orf57 KMO ARL4A SNX15 LOC145474 IFI6 DSP FKBP1B SERPINI1 SLC1A5 RPA4 NDUFA1 CHURC1 FAM3C ZXDA
DSN1 AGAP4 EIF1AY XAF1 S100A12 ANKRD20A2P CLLU1 SRXN1 SLC4A1 TENT5C KLF1 LOC100288656 LOC100286895 CMTM2 CCDC191 ZC3H11A EMC3-AS1 RNASE2 OSBP2 RILP CD3G PCDH9 MON2 SHISA4 MIMS2
CEBPE MT-ND6 BSG SFT2D2 MAP3K7CL ASS1 ACRBP LINC00537 SPTB ADM MLH3 LOC100505497 BLVRB IGHV5-78 MRPL48 FLCN LOC100505956 H4C11 MIR21 DACH1 FCGR3A AHSP LOC646870 EPHA5-AS1 ARB2A
ROBO1 NPIPB3 ST6GALNAC4 STYX CMPK2 LOC100131043 CLK4 POLR2J3 PCTP IFIT1 PRSS22 ZSCAN26 LOC100505697 ANKRD20A3P RAP1GAP LGALS2 CD200 FLJ41455 NPR2 FIS1 MYL4 SPRY2 PHACTR2 MPZL2 FLJ12120
CEBPZ EPB42 PTDSS2 BTLA CCR1 MIR101-1 BIK NBPF8 LRRC70 RSAD2 NBPF1 HERC5 DEFA4 LOC729732 SNRNP48 CNTRL HPS1 PTGDR2 LOC100510495 TMEM158 ADGRE1 BPGM FAAH2 CD1C UGCG
SLC14A1 GMFG SH3GL3 ERO1B ORM1 HAGHL FBXL13 CAMK1 LOC100130468 IFI44 ATP5ME YOD1 SLC7A5 P2RY14 TMEM164 DPCD FDPSP2 SIGLEC12 RUNDC3A RASA4B LGALS12 HLA-DQB1 CCR3 LRRC4 SMIM5
PNPLA6 SHARPIN NDUFS4 ADORA3 PPBP CD19 B4GALT5 OLIG1 SLC35D4 TM7SF2 METTL14 RGPD2 SUB1 ZP3 UQCRB IGLV4-60 SNCA GFUS HBG2 CAT EBF1 OPHN1 MS4A1 PIK3R6 S100A8
SMIM24 ABCC13 SRRD OLIG2 LOC283140

Study: GSE6575
